# Nlgn1 KD mouse GSE47150 sample 362

Organism: Mus musculus
Source: Enrichr library Gene Perturbations from GEO
Set type: genes differentially expressed after knockdown, knockout, mutation or overexpression of the named gene
Resource: http://www.ncbi.nlm.nih.gov/geo/

Up-regulated or higher (327):
Aco2 Acot7 Actb Actg1 Akr1a1 Aldoa Aldoc Amph Ap2m1 Aplp1 Apoe App Arhgdia Arhgdig Arpc2 Atp1b1 Atp5f1a Atp5f1d Atp5mc3 Atp5me Atp5mf Atp5pb Atp5pd Atp5pf Atp6ap1
Atp6ap2 Atp6v0c Atp6v0d1 Atp6v0e2 Atp6v1a Basp1 Bex1 Bex2 Bex3 Bhlhe22 Bnip3 Bsg Calm1 Calm2 Cct5 Cct6a Cd24a Cd81 Cfl1 Chchd2 Chgb Ckb Cntn1 Cox4i1 Cox5a
Cox5b Cox6a1 Cox6b1 Cox6c Cox7a2 Coxfa4 Cpe Crmp1 Cst3 Ctnnb1 Ctxn1 D430019H16Rik Dbi Ddn Dnaja1 Dner Dpysl2 Dpysl3 Dstn Dynll1 Dynll2 Eef1a1 Eef1a2 Eef1b2 Eef1g
Eif3f Eif4a1 Eif4a2 Eif5a Enc1 Eno1b Ero1a Fabp7 Fnbp1l Fth1 Ftl1 Fxyd6 Gabarap Gap43 Gapdh Gm10268 Gm10269 Gm10335 Gm10709 Gm12191 Gm12508 Gm13363 Gm13430 Gm14419 Gm16374
Gm16409 GM19420 GM19558 Gm2710 GM3601 Gm4076 Gm5526 Gm5805 Gm6402 Gm6788 Gm8225 Gm9790 Gnb2 Gng3 Gpi1 Gpm6a Gpm6b Gpx4 H3f5 Higd2a Hint1 Hmgb1 Hmgn2-ps1 Hprt1 Hsbp1
Hsp90aa1 Hsp90ab1 Hspa8 Hspd1 Iqschfp Itm2c Laptm4a Ldha LOC100044627 LOC100048552 LOC100503055 LOC100503721 LOC630855 Ly6h Fez1 Map1lc3a Marcksl1 Matr3 Mdh2 Mfge8 Mien1 Mif Mlf2 Morf4l1 Morf4l1-ps1
Morf4l2 Mpc1 Pfn2 Mrfap1 Mt3 Psap Myl6 Naca Nars1 Nbea Nckap1 Ndfip1 Ndrg4 Ndufa1 Ndufa12 Ndufa13 Ndufa8 Ndufb5 Ndufv3 Nme2 Nnat Nptn Nrep Nrgn Nsg2
Nsmf Oaz1 Oaz1-ps Olfm1 Oxct1 Pabpc1 Pebp1 Pgam1 Pgk1 Pgm2l1 Pgrmc1 Pkm Ppia Ppib Ppp2r1a Prnp Psma2 Psmb4 Psmb6 Psmb7 Ptges3 Ptma Rab3a Rbbp7 Rheb
Rpl10 Rpl10a Rpl11 Rpl13 Rpl13a Rpl15 Rpl17-ps10 Rpl17-ps9 Rpl18 Rpl18a Rpl19 Rpl23 Rpl23a Rpl24 Rpl26 Rpl28 Rpl3 Rpl31-ps12 Rpl32 Rpl35 Rpl35a Rpl36al Rpl36a Rpl37a Rpl37rt Rpl38
Rpl39-ps1 Rpl4 Rpl41 Rpl6 Rpl7a Rpl8 Rpl9 Rplp0 Rplp1 Rplp2 Rps10 Rps11 Rps14 Rps15 Rps15a Rps16-ps2 Rps17 Rps18-ps6 Rps2 Rps20 Rps21 Rps23 Rps24 Rps26 Rps27a
Rps27rt Rps28 Rps29 Rps3a1 Rps4x Rps5 Rps6-ps4 Rps7 Rps8 Rpsa Rtn1 Rtn3 Scg3 Sdhb Selenow Septin5 Septin7 Serinc1 Serpine2 Sh3bgrl3 Slc25a4 Slc3a2 Snap25 Snap47 Snca
Snx17 Snx3 Acat2 Sparcl1 Sqle Stmn1 Stmn2 Stmn3 Stmn4 Tbcb Tecr Thy1 Tkt Tma7 Tmsb10 Tmsb4x Tpi1 Tsc22d1 Tspan13 Tspan3 Tspyl4 Tuba1a Tuba1b Tubb2a Tubb2a-ps2
Tubb2b Tubb3 Tubb5 Ubb-ps Ubc Ube2e1 Uba52 Uchl1 Uqcrb Uqcrc2 Uqcrfs1 Uqcrh Vbp1 Vcp Vdac1 Vdac2 Vdac3 Vsnl1 Vti1b Wasf1 Ywhab Ywhae Ywhah Ywhaq Ywhaz
Zbtb18

Down-regulated or lower (273):
Zc3h18, Mgat4b, Tspyl5, Tuft1, Rev1, Pheta1, Copg1, Vps26a, Tmem175, Sh2d3c, Cops8, Rdm1, Defa-rs10, Ctrb1, Cyp4a14, Hey1, Pls3, Fam149a, Sft2d3, Rnase1, Tekt4, Sf3b4, Bambi-ps1, Rnf122, Nbeal2,
C1rb, Sec13, Ccnd1, Cyp4a10, Eml3, Mrpl37, Ercc5, Aars2, Cnot8, Dad1, Slc9d1, Rnaseh2c, Col6a1, Ntan1, Cse1l, Sftpb, Gm1965, Rai2, Robo4, Reg3b, Armcx2, Slc44a2, LOC664787, Sema4a, Gpr61,
Commd4, Nfe2l1, Tinf2, Cyp2e1, Xkr5, Gstt3, Ubqln3, Oas1h, Mael, Slc30a7, Ugt2b37, Lrrc19, Cdsn, Nucb1, Aldh3a2, Tdrg1, Ctbp1, Mex3b, Bnip3l, Cmas, Sh3bp1, Fkbp8, Bzw2, Spanxn4, Lrif1,
Myoz1, Pon1, Bhmt, Oxct2a, 4930552P12Rik, Tent5c, Slc25a15, Ptp4a1, Ang2, Capn2, Sp2, Nop2, Bgn, Lamp1, Otud1, Ahcy, Chn2, 1110038F14Rik, Efl1, Zc3h12a, Ier5, Ctif, Nmur2, Serping1, Gchfr,
Hba-x, Mfap5, Wdhd1, Dcp2, Abi3, BC055324, Mrpl24, Ap1b1, Rpl7l1, Flcn, Rangrf, Rps6, Ferry3, Tmem184b, Amy2a4, Atcay, Serpinf1, S1pr3, Spg21, Carlr, Hey2, Pvalb, Prelid3a, Gm14226, Olfml2a,
Entpd2, Cdh1, Itgb1bp1, Srpk1, Csprs, Rasa3, Ndufb3, Thap11, Bach2, Aars1, Hes1, Vamp8, LOC100504120, Leng8, Polg2, Lyz1, Cela3b, Tnfrsf18, Matn2, 4930442G15Rik, Brinp1, Iffo1, Faap24, Mrpl46, Tnp1,
Fah, Lrrc74b, Rab11fip5, 2210016L21Rik, Fau, Hps4, Bbs5, Fmo1, Map7d1, Mars1, Snx4, E2f2, Dppa5a, Inpp5a, Blvrb, Vcpkmt, Zfp74, Oaf, Allc, Ifi30, Glmp, Hdac4, Git1, Ndufa2, Cenpi,
Defa5, Cyp2d26, Ypel5, Ears2, Pxdn, Oca2, Zfp217, Mapkapk3, Fmc1, Sec23b, Asb6, Gga2, Dusp6, Coq2, Snrpd2, Kera, Pex11a, Ccdc47, Tpst2, Gamt, Snrpd1, Lim2, Csn1s2a, Tlcd1, Myl12a,
Jpt2, Mgst1, Maea, Mtmr12, Zfp750, Hspb9, Kif2c, Popdc3, Klk1, Tnfaip1, Wdr36, Rhox13, Sirt2, Mex3c, Tmem14c, Bloc1s1, Slc4a2, Npdc1, Nsmce4a, Galt, Dnajc7, Mcpt4, Rgcc, Pdia4, Adat3,
Clu, Hdac7, Ntsr1, Acaa1a, Sumo2, Grhl1, Sdc1, Nr1h2, Etv5, Zfp688, Zbed6, Cela1, Gpc1, Smim7, Sav1, Pex13, Wrap53, Csk, Prss35, Ticam1, Tpsg1, Idh3b, Tbc1d10c, Krt1, Fabp5,
Ncapd2, Ulbp1, Garin2, Sh3pxd2b, Wdr38, Fkbp10, Olfml1, Emg1, Ube2a, Hdac1, Pitpna, Smarcal1, St6galnac2, Coro2b, Txk, Ccnd3, Eno1, Ddx42, Prps1l3, Ift70b, Nifk, Ms4a1, Ebp

Study: GSE47150
